SRSF4 (DataSet_02_12)
Homo sapiens, KnockTF

Method: differential expression after knockdown or knockout of a transcription factor or cofactor; direction is not given

Most changed genes, in the source's order (500):
ALDH7A1 LPP SLC17A9 RBP4 RBPMS MAGED4 ORM1 PEG3 CCN2 APOA5 SLC1A2 NR0B2 AGXT PTPRG VWF MIXL1 APOH APOB F2 SERPINA11 AGT TTC39C NLRP3 CNDP1 CCR6
FABP1 SYDE1 ULK2 RNF175 IGF2 C1orf115 ALB SLC7A2 ACTC1 A2M RUNX3 ARHGEF17 APOC3 LOC283038 TEKT3 TTR KRT27 ORM2 RSAD2 AHSG AMBP VNN1 SH3D19 SERPINA1 IL1RN
APOA2 FAM153A TCIM LIN7A GGN SERPINF2 APOA1 SERPINA6 SOX9 YAP1 SYN3 DNAI1 MATN3 FGA SORBS2 RHBG TMPRSS5 ANKRD20A4P CES5A GPC3 AHR NID1 GJB1 MMEL1 HP
SERPINA5 GALNT14 CDH2 IGDCC3 IGFBP1 ITIH3 NPB FST ISM2 XDH F7 FBLN1 USP43 ASGR2 CCL27 FMO4 ITGA6 RHOU ST6GALNAC3 RAB43 NR2F1 CALD1 NHSL1 ITGA2 ANK2
MTUS1 BEX3 DNAH11 TNR PPARG NR5A1 GPR4 IGFL2 HSD17B2 CLDN1 SOAT2 NRXN2 FLVCR2 GPR55 NFASC ROBO1 EPB41L4A AFP RNF125 KLHDC7B ANGPTL2 MYOF PLAC8 RSPH10B2 ALCAM
MUC13 LOC100422737 LOC100132215 MACROH2A2 CYP27A1 SLC5A12 MGC16275 SCN5A PALM2AKAP2 ABCC2 SMO PRKAA2 CDYL2 MMP10 CACNB4 SLIT1 CP TPSB2 SERPIND1 ANKRD18A CCDC85B IL2RB TAFA5 SLC5A9 SULT2A1
POPDC2 RARRES2 PLXNA2 IGFBP3 AMDHD1 SPOCK1 PRSS12 ADRA1D ITIH2 NPAS2 SLC13A5 HES2 RASGEF1B BST1 ZNF709 H1-0 CPE CCL20 JAM2 UGT1A6 HMX2 CTSE CD79B DDX43 PDF
SERPINA4 STYK1 MADCAM1 JOSD2 CLUL1 CCDC154 CD4 ADAMTS2 MTAP LOX SARDH FBXL9P ZFHX3 TNFRSF11A SHANK2 F2RL1 CNGB3 CD163 ADAMTSL2 CRHR1 C4BPB DSP TNNC1 HLF CAMK2B
CILP2 BSN KLK11 LOC338963 TM4SF1 HMCN1 ENPP1 CPB2 SGCG HLA-DPA1 GSTM5 ABCC6 GPX3 SRPX2 SLC17A2 ACSM5 ZNF829 PLXNB3 TM6SF2 RTL1 NLRP4 POLR2J2 ZNF837 ALDH1L1 TXK
KISS1R SLC22A1 CGN CACNA1G CLDN16 CLIP4 OPRD1 IFIT2 CDH15 NCAN TTLL9 CDH22 PDE1C CABP1 EXTL1 HNF4G NIBAN3 IHO1 OR2Z1 GPC6 ZNF470 UGT2B11 NACA4P PCDHGB6 DPEP1
TNNI2 ZNF628 SLC39A5 DCST1 AS3MT COL27A1 FARP1 ZNF503 EVPL PLSCR2 H2AC12 IL7R HPGDS LRRN2 ACTN3 SERPINE1 DDAH1 EML5 AIFM3 CYP2C18 LRFN3 TNS4 MYBPC3 TIMP4 F2RL2
CDK5R2 MLLT3 MMRN2 ARHGEF37 PLA2G2C PCDHGA7 SCRT1 FCGBP CXADR THBS4 RNF112 ITGAL FADS6 HLA-A ITGA3 SEMA6A TOX2 ASB15 UGT1A10 GABRR2 ASCL2 LOC100294362 PTPRN2 FBN3 SDK2
SEPTIN3 FERMT1 CD40LG CNTFR HIF3A GDF1 SDS ARHGEF4 PSTPIP1 NECTIN4 STEAP2 TUB ATCAY ANKRD30B OR51E1 GJC2 TRIM73 FGG CYP19A1 TEKT2 NOTCH3 HSF2BP DPY19L2P3 RPUSD1 GOLGA7B
DNAAF19 FREM1 GLS2 MEGF11 DDTL CDH26 PROK2 MYO1H ADAT3 CORT DNAH6 CAP2 AKR7L FZD9 RPH3A HIC1 SORL1 NOXA1 MBLAC1 HORMAD1 SOHLH1 DCAF8L1 ADRA2B TTC23L PLVAP
NLRC5 ACSS3 CDHR3 LCN12 LRP2 RFTN1 PTPN14 CATSPERT SLC2A6 DRC3 CDH23 CACNA2D4 PROX1 ZBTB20 SIGLEC14 SOX18 PLXNC1 ITGAM DNAH9 ATP8B1 NRP1 KCNK6 MEP1A PCDH12 RAB17
DZIP1L SNX7 NCF1C CD300C HGD ALDH3A2 FIBCD1 IER5L PROM2 CHRNB4 BMP4 SLC24A4 SH2B2 GLDC KCNMB2 SCGN TWIST1 PRR7 DMRTB1 TGFBI TPD52 ABCC13 MMP23B PTPRK SPARCL1
PLS3 RIPK3 ADAMTS13 HOXD8 H2AC17 CEACAM1 SDC2 LRIG1 BATF MMP25 EYA2 WNT8B COL4A4 OSM SUSD2 RGS9 ITK PDE4D ALDH8A1 SFRP5 RAB9B GNMT PLCE1 DUSP6 IRF8
SLC17A4 CLVS2 GUCY1A2 SEMA3D CACNA1D PKNOX2 BTNL3 FABP6 PDE7B RIMKLA CHRM2 NLRP10 EPHB3 TFDP3 FSCN2 ARMCX4 HRH1 ABCA4 SYCE1L LEFTY1 DGCR5 NCF4 PLEKHB1 GRM7 DBIL5P
ATP8A2 H2AC15 SIGLEC8 DOCK5 TGFBR2 HMGA2 SNX31 H2AC19 PYROXD2 GASK1B PPDPF KCNK2 CD2 PSD2 SH2D6 MTRNR2L8 MAP4K1 SGCB TF IL12RB1 KRT17 XCL1 FBLN2 KCNJ4 LAT
HYAL3 PRICKLE1 SCO2 PEG10 RPS2P32 GATA6 ARHGEF35 PLEKHN1 XKR9 DMGDH OAS1 EFS RAB34 SMAD9 MATN2 GJA1 IGFBP6 GATA4 ABCA9 IKBKE KCNH8 LINC02897 LRFN4 SLC4A8 FOXH1
